AC-10-PK69_0.1uM
Homo sapiens, Harmonizome dataset NIBR DRUG-seq U2OS MoA Box Gene Expression Profiles

Dose=0.1uM, Etoricoxib, Cyclooxygenase-2 Inhibitors;Non-Steroidal Antiinflammatory Drugs targeting PTGS2 (Novartis, 123619)

Link: https://pubchem.ncbi.nlm.nih.gov/compound/123619
Set type: drug perturbation
Association: gene-drug perturbation associations by differential expression of gene following drug perturbation
Measurement: gene expression by RNA-seq

Increased expression (3):
RPLP2 BLVRB SELENOW
